Set: ABCA3
Species: Homo sapiens
Database: Harmonizome dataset CM4AI KOLF21J CRISPRi Gene Perturbation Atlas
Description: ATP-binding cassette, sub-family A (ABC1), member 3. The membrane-associated protein encoded by this gene is a member of the superfamily of ATP-binding cassette (ABC) transporters. ABC proteins transport various molecules across extra- and intracellular membranes. ABC genes are divided into seven distinct subfamilies (ABC1, MDR/TAP, MRP, ALD, OABP, GCN20, White). This protein is a member of the ABC1 subfamily. Members of the ABC1 subfamily comprise the only major ABC subfamily found exclusively in multicellular eukaryotes. The full transporter encoded by this gene may be involved in development of resistance to xenobiotics and engulfment during programmed cell death. [provided by RefSeq, Jul 2008] (NCBI Entrez Gene Database, 21)
Set type: gene perturbation
Association: gene-gene perturbation associations by differential expression of gene A following perturbation of gene B
Measurement: gene expression by RNA-seq

Increased expression (258):
FAM228A, OPRL1, ADRB3, RSPH4A, PKD2L1, NRROS, TRPV6, CYP4F12, OR2T8, TNFRSF9, OLFM4, SIGLEC7, LILRB4, OR10A6, PDZD9, SPATA22, SKOR2, GJB5, PTH2, NPSR1, OLIG3, CEP295NL, PTGER4, PCDH8, UBA7,
RNASE6, BTBD16, CYP4B1, HRG, MEIG1, MCHR1, PITX2, CLEC2B, ICAM2, EPHB3, SLC10A6, HLA-DPA1, SMIM9, MYH3, TMEM121, MISP, HBZ, NAA11, TBATA, CCER2, TYROBP, ICAM4, HORMAD1, VCX3A, OVOL3,
SIM2, MSX1, NR1I3, LIX1, CD48, DAO, LTB, GGT6, TLR8, TFEC, AWAT1, ADIG, FGFBP1, BARX1, GSC, EXOC3L1, EXOC3L4, LSP1, MYH13, BHLHA9, RAB44, DYNAP, UGT2A1, SCGN, SLC26A4,
RXFP2, DUXB, GATA2, CELF6, IL22RA2, GLUD2, ZNF467, SLC6A3, LILRA6, SOX1, PRKAG3, ZNF99, P2RY2, CFHR3, HMGCLL1, PRDM7, CST11, SLC6A18, CD274, OR2B6, LOXL4, ZC3H11D, AQP9, KCNA2, CXCR6,
SERPINB7, GLOD5, LGALS14, TIGD3, CLEC1A, KLHL6, TESPA1, A3GALT2, EBF4, ITGBL1, TCAF2, LAMB3, DNAH12, SPACDR, CFAP141, TAF7L, CPNE8-AS1, SIAH3, COL6A5, CRHBP, TPPP3, RBM20, KLK3, CFAP47, UTS2B,
SEC14L3, CLEC18C, SCPPPQ1, IFNL4, PLCD4, CRHR1, TEKTL1, LITAFD, IL40, FAM240C, CABP2, ALOX15B, HTR4, ITGAL, OR52N2, SYTL4, TRPM8, ANGPTL8, CCN5, PATE2, H2BC1, TTC36, NLRP5, MT3, MYOZ2,
OXER1, ALDOB, GPRC5A, MSANTD1, TGM1, MT1M, VTCN1, GPR45, BTG4, ACSM4, STRC, RTL5, BARHL2, PBXIP1, TEX29, SMPD1, NBPF8, PCDH20, PTGDS, NUTM2B, FAM25A, MEIS1, NUTM2F, MGAM, PCDHB12,
IFT70A, ZNF518B, TRAPPC3, SEC61A1, P4HA3, LCN2, TSSK6, LHCGR, EML4, TTC27, TRIP13, KPNA5, RHNO1, DXO, SLC60A2, MALL, LRRC3B, FAM3B, METTL6, MYCL, UQCRH, ICAM5, LTBP2, DNAJB13, RRH,
POGLUT1, ZBTB41, ECM1, CAGE1, ASB14, SAXO4, KASH5, ZEB1, LCAT, SLC16A8, FYTTD1, TECPR2, PET100, INTS13, PLPP2, PTPRG, ADORA2A, CHTOP, NOS2, MLC1, ZIM3, COX19, WIPF1, ARMC3, NFE2L1,
CHD7, SQSTM1, TMEM266, AMZ1, CDK2AP1, INPPL1, GSTO2, RHOB, CREM, BLM, SGPL1, PKD1L3, CASTOR1, TERF2, LSM14B, SOD1, KAT14, KDM6A, SLFN13, ZSCAN20, TXLNA, WRNIP1, PHF23, WDR72, STAG3,
EFEMP2, CA5B, DHRS4L2, PCNX2, KIAA0319L, LRRIQ1, TM7SF2, GLE1

Decreased expression (142):
TEKT3 LZTR1 ERAS AOAH FZD4 IFI35 NOTO WASHC3 ACAN BCAS1 BCAT1 ZNF587B BEST3 ABCG5 WFDC6 PADI3 IFITM10 ACOT12 ADAD2 OR2A25 TOMM20L CSNK2A3 RASSF10 FAM151A FBXO40
CALR3 GAGE10 IER5L SAMD5 S100A2 TXK ARMC5 ITPRID1 ADCY8 TRIM68 SLCO4C1 MLIP CYTIP SERPINF2 MAPK1 MIGA1 ABHD12B HTRA1 CILP2 PPIA AKR1E2 SLC31A1 ZC3H11C RASD1 SEMA4F
PAPPA2 CDC40 ZNF469 CDKL2 CACHD1 SNF8 FDXACB1 MST1R TMEM233 NOXA1 PPEF1 DEGS2 UBN2 TMEM128 CCNB1IP1 OTUD6B CACNA1H SAP30L DDTL TNIP2 JOSD1 ACYP2 TFB2M PTPRB NPPC
CBX6 CFAP44 GNMT FAM117B NFIA BTN3A2 HS3ST1 MRPL17 DSTYK CRISPLD2 ELAC2 TTC6 UBE2QL1 MYO7A SAP25 BHLHE41 TRIM35 MSR1 TMED5 RPS6KB1 CCDC178 C17orf100 GCSAM ABI3BP RELN
COQ9 HASPIN IQCC CEP43 PPP2R5A ILK LETM1 SQLE TRIM27 TMEM150C POLR2E HPDL RNF149 EIF1AX SLC1A6 ABCA3 VPS9D1 GOLIM4 RIF1 ZNF394 TBC1D31 VPS28 MKLN1 CREB5 KCNJ12
BHMT PPP2R3B COL5A3 GLT8D1 ADGRF3 MRAP CDC42 TWF1 B3GAT3 DCP2 MAP3K7 DUSP14 LSG1 RADIL PFDN6 GPCPD1 CRYZ
